Set: LJP005 MCF7 3H-TG-101348-3.33
Species: Homo sapiens
Database: Enrichr library LINCS L1000 Chem Pert
Set type: genes differentially expressed after treatment with a drug or compound
Resource: https://clue.io/

Up-regulated or higher (67):
- ACKR3 (atypical chemokine receptor 3)
- MTSS1 (MTSS I-BAR domain containing 1)
- ROBO1 (roundabout guidance receptor 1)
- ASCL1 (achaete-scute family bHLH transcription factor 1)
- STAB1 (stabilin 1)
- GADD45B (growth arrest and DNA damage inducible beta)
- H1-2 (H1.2 linker histone, cluster member)
- HSPA6 (heat shock protein family A (Hsp70) member 6)
- CD99 (CD99 molecule (Xg blood group))
- RGS2 (regulator of G protein signaling 2)
- INSR (insulin receptor)
- H3C10 (H3 clustered histone 10)
- XK (X-linked Kx blood group antigen, Kell and VPS13A binding protein)
- H2BC4 (H2B clustered histone 4)
- COTL1 (coactosin like F-actin binding protein 1)
- HSPA1A (heat shock protein family A (Hsp70) member 1A)
- SAT1 (spermidine/spermine N1-acetyltransferase 1)
- PRKAR2B (protein kinase cAMP-dependent type II regulatory subunit beta)
- PRAME (PRAME nuclear receptor transcriptional regulator)
- CHN1 (chimerin 1)
- MCUR1 (mitochondrial calcium uniporter regulator 1)
- GATM (glycine amidinotransferase)
- EZR (ezrin)
- RPS4Y1 (ribosomal protein S4 Y-linked 1)
- H2BC21 (H2B clustered histone 21)
- MLLT11 (MLLT11 transcription factor 7 cofactor)
- TMEM176B (transmembrane protein 176B)
- MAGEA3 (MAGE family member A3)
- PTGS1 (prostaglandin-endoperoxide synthase 1)
- EFNB2 (ephrin B2)
- H2BC9 (H2B clustered histone 9)
- CPS1 (carbamoyl-phosphate synthase 1)
- ALDOC (aldolase, fructose-bisphosphate C)
- IGFBP2 (insulin like growth factor binding protein 2)
- MAGEA12 (MAGE family member A12)
- GADD45A (growth arrest and DNA damage inducible alpha)
- SLC39A4 (solute carrier family 39 member 4)
- MSX1 (msh homeobox 1)
- H2BC7 (H2B clustered histone 7)
- AOC1 (amine oxidase copper containing 1)
- H2AC6 (H2A clustered histone 6)
- HERPUD1 (homocysteine inducible ER protein with ubiquitin like domain 1)
- TSPAN12 (tetraspanin 12)
- TIPARP (TCDD inducible poly(ADP-ribose) polymerase)
- EXOSC4 (exosome component 4)
- FCGBP (Fc gamma binding protein)
- H2BC12L (H2B clustered histone 12 like)
- GPM6B (glycoprotein M6B)
- SERPINI1 (serpin family I member 1)
- H2BC5 (H2B clustered histone 5)
- H2BC12 (H2B clustered histone 12)
- ANPEP (alanyl aminopeptidase, membrane)
- SPARC (secreted protein acidic and cysteine rich)
- MAN1A1 (mannosidase alpha class 1A member 1)
- HSP90B1 (heat shock protein 90 beta family member 1)
- COL11A1 (collagen type XI alpha 1 chain)
- PAN2 (poly(A) specific ribonuclease subunit PAN2)
- CNOT4 (CCR4-NOT transcription complex subunit 4)
- SYBU (syntabulin)
- MLF1 (myeloid leukemia factor 1)
- SLC6A8 (solute carrier family 6 member 8)
- TMEM47 (transmembrane protein 47)
- SLC4A4 (solute carrier family 4 member 4)
- H2BC8 (H2B clustered histone 8)
- TUBB2A (tubulin beta 2A class IIa)
- TMEM176A (transmembrane protein 176A)
- TMEM45A (transmembrane protein 45A)

Down-regulated or lower (74):
TOR1A, DUSP4, ADRB2, EGR1, AKR1B10, AQP3, NXN, CCN2, CRISP3, NEDD9, AKR1C2, SFRP1, TNS3, S100P, TPM4, RFX5, ZBED2, KRT7, TM4SF1, GSAP, IGFBP4, IRS1, YTHDF1, BASP1, CEACAM6,
GPR171, AKR1C1, AMIGO2, CHIT1, TACSTD2, ZNF652, LMNB1, GPRC5A, RIN2, MMP7, ATF1, ID4, FHL1, AGR2, IL18, DKK1, ST3GAL5, KLHL9, CDC42EP3, ID1, NEK7, KRT14, PHLDA1, HOXA10, BAX,
MLPH, CES1, PIK3C2B, SFN, XIST, ALDH3A1, PRR15L, SPRED2, SLC26A2, S100A8, WEE1, BHLHE40, FAS, JADE2, EREG, RNASE2, S100A6, PDE4D, SLCO4A1, DUSP1, LCN2, RBMS1, AKR1C3, SRSF6
